Organism: Homo sapiens
Source: Enrichr library LINCS L1000 Chem Pert
Set type: genes differentially expressed after treatment with a drug or compound
Resource: https://clue.io/

Up-regulated or higher (40):
ACTL7B, ADRA2A, BSPRY, CD80, CDH4, CDHR1, CENPC, CORO1A, CYP2W1, DICER1, DVL1, EML3, ERLIN1, FN1, FNBP1, GOLGA1, HBB, HSP90B1, HSPH1, IER3IP1, IGHM, IL17RC, INVS, LOXL1, MELK,
NPHP4, NREP, PHGDH, PKP3, POLG2, PTK2B, PTPN21, RITA1, SYNGR3, TADA3, TCF12, TMEM161A, TMEM258, UBE2L6, ZNF586

Down-regulated or lower (33):
- CPNE3 (copine 3)
- CYP2A7 (cytochrome P450 family 2 subfamily A member 7)
- ZNF821 (zinc finger protein 821)
- CMPK1 (cytidine/uridine monophosphate kinase 1)
- TRIB3 (tribbles pseudokinase 3)
- PLXND1 (plexin D1)
- ADAR (adenosine deaminase RNA specific)
- ATP9A (ATPase phospholipid transporting 9A)
- DPYD (dihydropyrimidine dehydrogenase)
- GP2 (glycoprotein 2)
- ARID3B (AT-rich interaction domain 3B)
- HBB (hemoglobin subunit beta)
- CPNE6 (copine 6)
- CARMIL1 (capping protein regulator and myosin 1 linker 1)
- PTPN12 (protein tyrosine phosphatase non-receptor type 12)
- GTF2E2 (general transcription factor IIE subunit 2)
- PRPF18 (pre-mRNA processing factor 18)
- CTTN (cortactin)
- ATF4 (activating transcription factor 4)
- ADAMTS7 (ADAM metallopeptidase with thrombospondin type 1 motif 7)
- DLEC1 (DLEC1 cilia and flagella associated protein)
- GFAP (glial fibrillary acidic protein)
- DHRS2 (dehydrogenase/reductase 2)
- DNAH3 (dynein axonemal heavy chain 3)
- BBIP1 (BBSome interacting protein 1)
- HFE (homeostatic iron regulator)
- ARHGAP33 (Rho GTPase activating protein 33)
- XK (X-linked Kx blood group antigen, Kell and VPS13A binding protein)
- DRD1 (dopamine receptor D1)
- TLE1 (TLE family member 1, transcriptional corepressor)
- ZNF83 (zinc finger protein 83)
- PTPN21 (protein tyrosine phosphatase non-receptor type 21)
- ACOX3 (acyl-CoA oxidase 3, pristanoyl)

Gene list: CPC013 HEPG2 6H-s1175-10.0
